Organism: Homo sapiens
Source: Harmonizome dataset Tahoe Therapeutics Tahoe 100M Perturbation Atlas
Set type: drug perturbation
Association: gene-drug perturbation associations by differential expression of gene following drug perturbation
Measurement: gene expression by RNA-seq

Increased expression (100):
- EXT1 (exostosin glycosyltransferase 1)
- TRIO (trio Rho guanine nucleotide exchange factor)
- NALF1 (NALCN channel auxiliary factor 1)
- ERBIN (erbb2 interacting protein)
- FNDC3B (fibronectin type III domain containing 3B)
- HNRNPA2B1 (heterogeneous nuclear ribonucleoprotein A2/B1)
- INTS6 (integrator complex subunit 6)
- SERPINE1 (serpin family E member 1)
- DST (dystonin)
- ZSWIM6 (zinc finger SWIM-type containing 6)
- DCBLD2 (discoidin, CUB and LCCL domain containing 2)
- PDLIM5 (PDZ and LIM domain 5)
- ASPH (aspartate beta-hydroxylase)
- ASAP1 (ArfGAP with SH3 domain, ankyrin repeat and PH domain 1)
- PICALM (phosphatidylinositol binding clathrin assembly protein)
- VCL (vinculin)
- PALM2AKAP2 (PALM2 and AKAP2 fusion)
- SLIT2 (slit guidance ligand 2)
- LPP (LIM domain containing preferred translocation partner in lipoma)
- MICAL2 (microtubule associated monooxygenase, calponin and LIM domain containing 2)
- CD44 (CD44 molecule (IN blood group))
- NAV2 (neuron navigator 2)
- CRIM1 (cysteine rich transmembrane BMP regulator 1)
- SMURF2 (SMAD specific E3 ubiquitin protein ligase 2)
- WNT5B (Wnt family member 5B)
- VEGFC (vascular endothelial growth factor C)
- CALD1 (caldesmon 1)
- TLE4 (TLE family member 4, transcriptional corepressor)
- MYH9 (myosin heavy chain 9)
- NEDD4L (NEDD4 like E3 ubiquitin protein ligase)
- LAMC1 (laminin subunit gamma 1)
- BCAR3 (BCAR3 adaptor protein, NSP family member)
- SMYD3 (SET and MYND domain containing 3)
- SH3RF1 (SH3 domain containing ring finger 1)
- AHNAK (AHNAK nucleoprotein)
- IMMP2L (inner mitochondrial membrane peptidase subunit 2)
- ACTN1 (actinin alpha 1)
- NEK7 (NIMA related kinase 7)
- STARD13 (StAR related lipid transfer domain containing 13)
- PTPRG (protein tyrosine phosphatase receptor type G)
- TEAD1 (TEA domain transcription factor 1)
- MBNL1 (muscleblind like splicing regulator 1)
- ABL2 (ABL proto-oncogene 2, non-receptor tyrosine kinase)
- SAMD4A (sterile alpha motif domain containing 4A)
- PLOD2 (procollagen-lysine,2-oxoglutarate 5-dioxygenase 2)
- TFPI (tissue factor pathway inhibitor)
- PTK2 (protein tyrosine kinase 2)
- KLF12 (KLF transcription factor 12)
- PBX3 (PBX homeobox 3)
- CD59 (CD59 molecule (CD59 blood group))
- PRELID2 (PRELI domain containing 2)
- RAD51B (RAD51 paralog B)
- DDAH1 (dimethylarginine dimethylaminohydrolase 1)
- SEMA3C (semaphorin 3C)
- HEG1 (heart development protein with EGF like domains 1)
- COL7A1 (collagen type VII alpha 1 chain)
- SPOCK1 (SPARC (osteonectin), cwcv and kazal like domains proteoglycan 1)
- TENM3 (teneurin transmembrane protein 3)
- SEMA5A (semaphorin 5A)
- RASAL2 (RAS protein activator like 2)
- MAP4K4 (mitogen-activated protein kinase kinase kinase kinase 4)
- FARP1 (FERM, ARH/RhoGEF and pleckstrin domain protein 1)
- GLIS3 (GLIS family zinc finger 3)
- PLSCR1 (phospholipid scramblase 1)
- PTPRK (protein tyrosine phosphatase receptor type K)
- FHIT (fragile histidine triad diadenosine triphosphatase)
- RBMS3 (RNA binding motif single stranded interacting protein 3)
- PODXL (podocalyxin like)
- FRMD6 (FERM domain containing 6)
- VGLL3 (vestigial like family member 3)
- DOCK5 (dedicator of cytokinesis 5)
- BRIP1 (BRCA1 interacting DNA helicase 1)
- EIF4G3 (eukaryotic translation initiation factor 4 gamma 3)
- DIAPH3 (diaphanous related formin 3)
- HIVEP3 (HIVEP zinc finger 3)
- MB21D2 (Mab-21 domain containing 2)
- PPP6R3 (protein phosphatase 6 regulatory subunit 3)
- HSP90AA1 (heat shock protein 90 alpha family class A member 1)
- FLNB (filamin B)
- TPM1 (tropomyosin 1)
- RIGI (RNA sensor RIG-I)
- CLIC4 (CLIC family member 4)
- CORO1C (coronin 1C)
- NABP1 (nucleic acid binding protein 1)
- COL5A1 (collagen type V alpha 1 chain)
- TGFB2 (transforming growth factor beta 2)
- KLF7 (KLF transcription factor 7)
- SDK1 (sidekick cell adhesion molecule 1)
- EXOC4 (exocyst complex component 4)
- AGAP1 (ArfGAP with GTPase domain, ankyrin repeat and PH domain 1)
- IQCJ-SCHIP1 (IQCJ-SCHIP1 readthrough)
- FER (FER tyrosine kinase)
- HIVEP2 (HIVEP zinc finger 2)
- TRIP12 (thyroid hormone receptor interactor 12)
- WWOX (WW domain containing oxidoreductase)
- RUNX1 (RUNX family transcription factor 1)
- ITGA3 (integrin subunit alpha 3)
- UACA (uveal autoantigen with coiled-coil domains and ankyrin repeats)
- ATXN1 (ataxin 1)
- PHLDB2 (pleckstrin homology like domain family B member 2)

Decreased expression (100):
GAPDH, FTL, HSP90B1, HLA-B, HSPA5, FTH1, IGFBP3, NDRG1, PDIA3, PTMA, RPS6, UGCG, GOLGA4, NAMPT, DEK, EIF1, PLIN2, P4HB, CALR, RIOK3, RPLP2, PKM, RPL35A, LOC112694756, UBA6,
HLA-A, ADM, MT2A, PABPC1, F3, FOSL1, VIM, B2M, CANX, RPL12, MKI67, ENO1, IFITM3, TMSB10, ZFR, SF3B2, ARL6IP1, RPLP1, RPL35, LMAN1, RPL19, POLR2A, MAP1LC3B, ANXA1, MMP12,
RPS13, HMGB1, NUP58, GNAS, WSB1, P4HA1, S100A10, RLF, NFKBIZ, SEC61A1, ERO1A, TPM4, TKT, WDR45B, CXCL8, RPS8, RPS23, PPDPF, RPS27, PFN1, RPL8, RPS19, TAX1BP1, BTG1, RPL36,
TMSB4X, EIF2S2, ANXA2, IL1RAP, RPL34, COPB1, FAM162A, PDE10A, RPS16, HLA-E, SCD, UBE2V1, VDAC1, PIK3C2A, BNIP3, ARFGEF2, POSTN, INSIG2, HNRNPK, S100A11, NPEPPS, S100A6, ARPC2, LCORL, KDM3A

Set: Norepinephrine (hydrochloride)_J82
Norepinephrine (hydrochloride) perturbation in J82 cell line (Tahoe Therapeutics)
